Organism: Homo sapiens
Source: Harmonizome dataset NIBR DRUG-seq U2OS MoA Box Gene Expression Profiles
Set type: drug perturbation
Association: gene-drug perturbation associations by differential expression of gene following drug perturbation
Measurement: gene expression by RNA-seq

Increased expression (243):
GPX1, CDPF1, KRTAP2-3, NDUFAF8, FDXR, GDF15, HRNR, PHLDA3, KRT18, KRT34, SPHK1, KRT15, RPS27L, PHLDA2, BBC3, SYTL3, MT2A, BCL2L1, NINJ1, CLTB, SUGCT, MIMS2, HMOX2, S100A6, SACK1H,
CLMB, TGM2, SDC1, TIMP1, PHPT1, EI24, NECTIN4, FHL2, CCN2, SYTL1, FLYWCH1, BLCAP, ETV4, LCE1E, SMAGP, KRT17, S100A2, YBX3, BAX, MYEOV, GALE, SPNS1, ATP6V0B, NUDT8, VAPA,
SMIM29, SERTAD1, EXOSC4, SHC1, PLK3, NME1, NTPCR, CSRP1, TNFAIP1, HMGA1, SLC48A1, SPRR2D, CIB1, SEC14L2, LCE1B, STARD10, AEN, GLRX, DDB2, FAAP20, C11orf24, GAMT, ATOX1, LINC02762, LPXN,
ADRM1, FOXD1, PSMB8, DUSP7, TACR1, PPY, UPP1, SSR3, MAFF, CD59, FST, INKA2, SLC52A1, PAXX, ZNF593, TNIP1, SCG5, DNMBP, AK1, FRMD8, PARD6G, PDLIM4, SERINC2, PTGS2, CMTM3,
TPST1, MZT2A, LAPTM5, MRPS25, GRHL3, CD44, CD82, PADI4, MICALL1, LGALS7B, REXO2, PXDN, MARCO, IRAK1, HBEGF, PGF, INSL4, TP53I3, LAMA4, DRAXIN, TOMM34, MUC12, BCL7C, CYGB, NOP53,
HRAS, ISG15, MFGE8, SEC61A1, TM4SF1, VAMP5, EBI3, CST3, LRRC8A, MYH16, ARFGAP1, PSTPIP2, GPR3, FAM50A, SLC25A37, POP7, EPHA2, RABL6, IER3, FOSL1, ETNK2, LRFN4, CHTF18, TMEM147, OCIAD2,
CDCA5, COL22A1, IL11, SRMS, RABGGTA, TUBG1, PLEKHF1, GAST, CMBL, SELENON, PROCR, HPCAL1, FKBP1A, TMEM134, CCL3, CTPS1, GPNMB, LETM2, CYFIP2, TGFA, SESN2, LRP10, CATSPER1, NADSYN1, KANK3,
TAGLN3, F12, MARVELD1, B3GAT3, TMEM40, PNPO, APLP1, STK17A, SLC25A19, CCND3, PSMD2, BTG2, EHD1, EPS8L2, PTPRU, SYNGAP1, DGCR6L, DGKA, DUS1L, SNU13, RBM38, DCLK1, C1orf50, COPE, TSTD1,
IFI27L2, C1orf122, MPG, KRT33B, FUCA1, C1S, VRK1, DNLZ, TLE5, NKX2-5, AREG, RPL18A, TRIM47, RPL29, APOBEC3C, NOP16, NIBAN2, LAMA1, DNPH1, USB1, PLXNB2, LHX5, RRP9, RPL39L, EVA1A,
TPRN, ALPL, COX14, PLEK2, FXYD5, RPS6KA1, MRPS34, TNFRSF10B, TP53RK, TTC9B, LY6E, CRYBG2, RPS19, SRGN, NAA10, ENTR1, INPP1, MFSD2B

Decreased expression (343):
DHRS2, TPM1, CLPTM1L, ID1, TMSB4X, MAGED1, ACKR3, HSD17B4, HAPLN1, MCM3, MCM6, CXCL14, FLOT1, CDC20, EDN2, BMP4, DAG1, SERPINH1, CITED2, BIRC5, PIF1, ANXA10, PLCXD1, HDGF, CDKN3,
GPC6, ANXA2, SCD, SREBF1, LOXL4, HSP90AB1, C1orf198, HNRNPD, HSPB1, STMN1, GXYLT2, RBM3, HNRNPA2B1, TRIM16, SLC12A7, APBB2, XPO1, TUBB, CCDC167, WNT11, SPACA6, BABAM2, COL8A1, TMEM200C, SUN2,
CENPF, GSTM4, CARHSP1, WNT6, USP22, CDCA8, AKIP1, KRT80, FSTL1, SKA2, GNB1, KIF2C, MCM5, SPARC, AHNAK, SMG1, HNRNPC, DTYMK, TGIF1, LMCD1, PTMA, PLK1, DUT, ERBIN, ARHGEF39,
LIMS1, HNRNPH1, GINS2, LRRN1, TMEM37, CDCA3, PCBP2, GADD45B, STARD8, TCF25, SUMO2, MCM7, FBXO7, FZD2, CNPY4, KIF20A, HSPA1A, RHOBTB3, IMPA2, SIN3A, FXYD6-FXYD2, ANP32B, MXD3, NCAPD2, MAB21L4,
LDLRAD4, CNN3, HNRNPDL, NAP1L1, TPX2, SRSF2, HNRNPK, PSRC1, SP8, KHDRBS1, NREP, CCNB2, FDFT1, LPIN1, ANXA3, CHD4, PFDN1, MORF4L1, ILF2, TPST2, DDIT4, TXNRD1, NFIB, CSDE1, PRDX1,
EDIL3, PGK1, TK1, KREMEN2, RIPOR2, TMEM256, ZNF467, GAS6, PRIM2, LDHA, AURKA, XRCC6, CTDP1, CDC42, MXRA8, TEF, USP24, CKAP4, ROGDI, PDXK, TRIO, HSP90B1, CPNE1, RARRES2, SLC38A2,
THOC6, VIM, TEAD2, TROAP, DEK, TNNI3, WNK1, DHX9, CCT6A, PATL1, KPNA2, DYSF, KIFC1, KCNH2, PRAME, E2F1, SHOC1, CREB1, DNAJB12, PARD3, ATP1B1, COMMD6, CALM2, WASHC5, ENO1,
ACTG1, HNRNPA3, CCDC85C, HBP1, PLEKHG3, ERG28, ALDH3B1, SLC7A11, CDCA2, RCOR3, CALR, ASAH1, NME4, TOP2A, SAPCD2, CMSS1, TRO, FAM171A1, C2orf42, DUSP28, PHF19, MN1, CLSTN1, CD9, SNRPG,
IGFBP5, TAFA5, LMNB1, DDX17, PGRMC1, PINK1, ARID1A, BUB1B, PTRHD1, CTSL, CAMTA1, MRPL19, SND1, ANAPC15, PCLO, VMP1, SRSF3, PTGES3, KTN1, CIRBP, DPEP2, KNSTRN, SFPQ, PDIA6, WAC,
KRIT1, HSPE1, BTN3A2, WDR76, NME7, FOXS1, HMGB2, SEPHS1, COPS4, SYNPO, LSM14B, LMNB2, PDLIM7, MMP16, HNRNPA0, RBP1, HUWE1, FADS2, SOX18, DDX5, CCBE1, GINS1, NUP98, HIGD2A, NME3,
CENPE, YBX1, MFAP2, YWHAE, LHPP, ZFAND3, DCTN3, EMC9, NPM1, MTHFD1L, NDUFS4, KPNB1, HSPA5, HAUS4, CCNI, CEP55, ZKSCAN2, LFNG, SF3B1, SRSF5, PHGDH, LACTB, FERMT2, TNNT2, CFDP1,
GABARAP, EHD2, PAFAH1B3, METAP1, CARD16, PTPRG, FGD1, RPL5, CLIC3, SH3RF2, ANKRD27, DEPDC1B, GPX8, GALNT2, RRM2, MEX3A, ZBTB25, JDP2, SMAD6, ZNF404, WEE1, SOX4, ZNF503, GEMIN8, HSCB,
RIC1, JPH3, KRT14, USP25, TNS3, RNF187, DCBLD1, NTM, LANCL2, CENPN, UBE2E2, EHBP1, PTOV1, CHEK2, NDUFS2, PAPSS1, SPA17, ATG5, ZNF608, LONP1, MAGED2, CCNB1, EAPP, LRRC1, HACD2,
PRC1, CTSC, HJURP, CS, ZC4H2, PPP1R35, KRT75, UBE2S, DCBLD2, CCT5, SEC22C, SRP72, PCBP1, SDC2, LAMA5, SF3B3, SF3B6, GLS2

Set: AC-36-TL21_0.1uM
Dose=0.1uM, 7-Ethyl-10-hydroxycamptothecin, DNA Topoisomerase I Inhibitors;Apoptosis Inducers targeting TOP1 (Novartis, 104842)
Link: https://pubchem.ncbi.nlm.nih.gov/compound/104842
